Gene set: LJP006 A549 24H-radicicol-0.12
Species: Homo sapiens
Database: Enrichr library LINCS L1000 Chem Pert
Set type: genes differentially expressed after treatment with a drug or compound
Resource: https://clue.io/

Up-regulated or higher (36):
- SPINK1 (serine peptidase inhibitor Kazal type 1)
- F5 (coagulation factor V)
- COL5A1 (collagen type V alpha 1 chain)
- SATB1 (SATB homeobox 1)
- MFAP5 (microfibril associated protein 5)
- SERPINA3 (serpin family A member 3)
- CXCR4 (C-X-C motif chemokine receptor 4)
- NREP (neuronal regeneration related protein)
- GPX1 (glutathione peroxidase 1)
- CA2 (carbonic anhydrase 2)
- HLX (H2.0 like homeobox)
- GC (GC vitamin D binding protein)
- AGT (angiotensinogen)
- AREG (amphiregulin)
- MAGEA6 (MAGE family member A6)
- MINDY1 (MINDY lysine 48 deubiquitinase 1)
- SULF1 (sulfatase 1)
- MEF2C (myocyte enhancer factor 2C)
- EPB41L3 (erythrocyte membrane protein band 4.1 like 3)
- DNAJA3 (DnaJ heat shock protein family (Hsp40) member A3)
- TF (transferrin)
- RNF130 (ring finger protein 130)
- RARRES2 (retinoic acid receptor responder 2)
- ADH1C (alcohol dehydrogenase 1C (class I), gamma polypeptide)
- GABRP (gamma-aminobutyric acid type A receptor subunit pi)
- QKI (QKI, KH domain containing RNA binding)
- NID1 (nidogen 1)
- EEF1A2 (eukaryotic translation elongation factor 1 alpha 2)
- DEFB1 (defensin beta 1)
- UGT2B15 (UDP glucuronosyltransferase family 2 member B15)
- MAGEA3 (MAGE family member A3)
- ISG20 (interferon stimulated exonuclease gene 20)
- NELL2 (neural EGFL like 2)
- AMFR (autocrine motility factor receptor)
- MMP11 (matrix metallopeptidase 11)
- VCAN (versican)

Down-regulated or lower (23):
ANXA1 BCL2A1 BID CCNB2 CEMIP CLDN3 CLIC5 COL1A2 COL6A3 CSTA DHCR24 DPYSL2 HLA-DQA1 HLA-DQB1 HSPA1A HSPA6 HSPA8 MARCHF6 PRUNE2 S100A9 SGCE TGFBI TNC
